Organism: Homo sapiens
Source: Enrichr library L1000 Kinase and GPCR Perturbations
Set type: genes differentially expressed after knockdown, knockout, mutation or overexpression of the named gene
Resource: https://clue.io/

Up-regulated or higher (300):
ABCC6, ABCD1, ADAM18, ADAM30, ADAM7, ADPRM, ADRA1B, ADRB3, AFDN, AFF3, AGBL3, AGER, AKT2, ALX3, ANKRD34C, ANKRD53, ANO2, ARFGEF2, ARPIN, ASB4, ATP8A2, ATRX, ATXN7L1, AVPR1A, B3GALT1,
BCO1, BET1L, BMP10, BPY2, BRSK2, BTC, C12orf43, C5AR2, C8orf44, CACNA1E, CACNA1G, CALCR, CARD14, CARF, CBFA2T3, CBX2, CCDC177, CCL11, CDIP1, CDKL1, CDKN2A-AS1, CEBPZ, CETP, CFAP46, CHAT,
CHRNA4, CHRNB4, CNGB1, CNOT4, CNTN5, COIL, COL4A1, COX7A2, CPNE1, CRHR2, CRISP1, CXCL2, CYP2A7P1, DELEC1, DGCR6L, DIAPH2-AS1, DKFZP547G183, DLGAP1, DMAC2, DMC1, DNPH1, DOT1L, DUX4L8, E4F1, EEA1,
ELAC2, EPHA5, EPOR, EXTL1, FARS2, FBXW11, FGF22, FLJ11292, FOXD3, FOXL1, FSCN2, GABRA3, GABRQ, GALR2, GAS8-AS1, GCHFR, GCNT4, GHRH, GIPR, GJA8, GJA9, GLI2, GLP2R, GNRHR, GPR135,
GPR173, GPR27, GPR68, GRK1, GRK2, GRM1, GRM7, GTPBP2, H2AP, H4C7, HAP1, HCG4B, HCG9, HCN4, HCRTR1, HES2, HIC1, HIVEP3, HNF4A, HOXB8, HR44, HS6ST1, IBA57, IFNA1, IFT54,
IL36G, INE1, INPP4A, INSL6, JPH3, KCNB2, KCNC4, KCND3, KCNH6, KCNIP1, KHDC4, KIF25-AS1, KRT37, KRTAP1-3, LGALS13, LOC100130331, LOC100131532, LOC100287483, LOC100507164, LOC100507619, LOC220077, LRRC3, LY6G6E, MACO1, MAP3K13,
MAP3K7, MAPT, MAU2, MBTD1, MC3R, MIA2, MIR622, MIS12, MKRN7P, MLLT1, MOS, MROH7, MRPS28, MSH3, MTERF3, MTERF4, MTRF1L, MYCNOS, MYH13, MYO3A, NBR2, NDUFA2, NDUFV2, NEURL1, NEUROD2,
NMUR1, NOL12, NOP14-AS1, NOTCH1, NOVA2, NPHP1, NPY2R, NR2E3, NR3C1, NR5A1, NRG2, NTF3, NTN1, NUCB2, NUDT9, NXF2, OCLM, OPN1SW, OPRD1, OR10H1, OR10H2, OR11A1, OR2F2, OR2H1, OR2J2,
OR2J3, OR3A1, OR51E2, OR7A10, OR7C1, OSBPL7, PACC1, PARD6B, PARP6, PAX3, PAX8, PCDH17, PCDHGA11, PDE11A, PDE12, PDE6H, PDE7B, PDS5A, PECR, PFKL, PGM5, PHF20L1, PI4KA, PIGA, PITPNM3,
PKD1L1-AS1, PLLP, PLSCR2, PMS2P4, POLR1HASP, POU6F2, PPARA, PPIL6, PPP2R5A, PPP4R4, PRDM5, PRKG1, PRLR, PRO2964, PTGDR2, PUS3, RAB40AL, RAB6A, RAD17, RAD52, RBMY2FP, RENBP, RFX1, RGS11, RPGR,
SAFB, SARDH, SCAI, SCAND2P, SCAPER, SCN10A, SCRT1, SEMA3D, SFSWAP, SH3BP5, SHANK1, SHOX, SLC22A13, SLC24A2, SLC6A9, SLC7A2, SLC9A3, SMCP, SMG7-AS1, SOX1, SPMAP2, TAAR5, TACR1, TEF, TEX12,
TEX13A, TEX15, THPO, THRB, THSD4, THTPA, TLX2, TMEM70, TNNI3, TRBV10-2, TRMT2A, TRPC2, TUB, TUBGCP2, TULP2, UBC, UBQLN4, USE1, USP34, UTP14A, VEZT, WDR25, ZNF224, ZNF440, ZNF682

Down-regulated or lower (300):
ABCB7, ABHD6, ACAP2, ADAP1, AGPS, AGRN, AMBRA1, ANGEL2, ANKMY1, AP2S1, ASNSD1, ATAD2B, ATAD3A, ATAT1, B9D2, BDH1, BIRC5, BLVRA, BMP6, BMS1, BNIP1, BRF1, BTBD2, C3orf18, C9orf40,
CAMK2G, CAPN6, CARM1, CCDC28A, CCDC28B, CCDC85B, CCDC85C, CCDC9, CCHCR1, CCT7, CD320, CDC25A, CDK4, CEP250, CEP85, CKAP5, CLCN1, CLCN2, CLCN3, CNOT9, COA1, COG4, CORO7, COX10, CR1,
CSF2, CSK, CSNK1G2, CTDNEP1, CYB561, CYBC1, DBR1, DCAKD, DCLRE1B, DCTPP1, DCUN1D1, DEF6, DMXL1, DNAJC16, DNPEP, DPH2, DUS1L, DVL1, DVL3, EEF1G, EHD1, EIF3B, ELK1, EMC8, ENOPH1,
EPB41L2, FAAP100, FAM86B1, FASTKD4, FEZ2, FGR, FHL3, FLOT2, FOXC2, GAD1, GAL3ST4, GINS3, GJB3, GLB1L2, GLRA1, GMEB1, GNAI2, GNB5, GPATCH4, GRAP2, H2BC12, HARS1, HDAC7, HERC3, HIP1R,
HMGXB3, HNF1B, HTR6, ICMT, IFNAR2, IL27RA, INTS14, INTS15, IQCE, IRGQ, ITGB5, JPT2, KARS1, KDM2A, KIF23, KIR2DL5A, KNOP1, LARP4, LDLRAP1, LGMN, LIMK1, LINC01565, LMNB1, LMNB2, LOC81691,
LOXL1, LPAR2, LRRC40, LSG1, MADD, MAGOH2P, MALT1, MAST2, MBD3, MCM6, METTL13, METTL2B, MIER2, MLEC, MMP25, MRPL9, MTMR2, MTOR, MUL1, MYCBP, NAAA, NCAPH2, NCLN, NDST1, NDUFAF5,
NFKBIB, NIPSNAP1, NLRP2, NNT, NOL9, NPLOC4, NRF1, NUDCD3, NUMB, NUP153, OGFOD3, OGG1, OPA1, OR12D2, PAK1, PAK6, PARP1, PCNA, PDCL, PDIA5, PHF2, PIWIL2, PLA2G2D, PLXNC1, PML,
POLDIP2, POLQ, POLR3K, PPM1F, PPP2R1A, PPP3CC, PREP, PREX2, PRR5L, PSEN2, PSMB6, PSMD5, PSME1, PTBP3, PUS7L, PXMP2, PYCR1, QSER1, QTRT2, R3HCC1, RAB1B, RAB3B, RAD54L2, RALB, RBM25,
RCC1L, RFC4, RFC5, RHOBTB1, RINT1, RIPOR1, RNPEPL1, RNPS1, RPIA, RPL23A, RPL32, RPL39, RPLP0, RPLP1, RPP25, RPRD2, RPS23, RPS27, RPS3, RRP9, RUSC1, SDF2, SERPINB6, SF3A1, SFMBT1,
SIPA1L3, SLC25A40, SLCO2B1, SLIT1, SMARCD1, SMG5, SMG6, SMG7, SMYD5, SNRPD1, SNX6, SORBS3, SRRM1, SSR2, STARD3, STRADA, STX10, STX11, SUV39H1, SYDE1, SYNGR1, SYNGR2, SZRD1, TBC1D10B, TCF25,
TCF3, TCL6, TECPR2, TEX261, TFEB, TIA1, TICAM1, TIMELESS, TIMM9, TMEM109, TMEM11, TMEM214, TMEM248, TMEM39A, TMEM97, TNF, TNKS, TP53, TPM1, TRAIP, TRAM2, TRGV5, TRMT1L, TRPC4AP, TRPM3,
TRPV5, TUBA3C, TUBGCP4, TXLNG, UBB, UBE2D4, UIMC1, UNC119, UNC119B, UNC45A, USP24, VPS37B, VPS4A, VSIG10, VWA8, WDR18, WIPF2, WNT8B, YIF1B, YTHDC1, ZDHHC18, ZNF142, ZNF468, ZNF592, ZWINT

Gene list: FZD4 knockdown 96h MCF7
